Organism: Homo sapiens
Source: Enrichr library LINCS L1000 Chem Pert Consensus Sigs
Set type: genes differentially expressed after treatment with a drug or compound
Resource: https://maayanlab.cloud/sigcom-lincs/#/Download

Up-regulated or higher (245):
ABHD4, ABL1, ACKR3, ACTC1, ADM, AGR2, AK4, AKAP12, AKR1C3, ALDOA, ALDOC, AMIGO2, ANKZF1, ANXA2, ANXA6, ARHGEF2, ARMCX3, ARPP19, ASNS, ASS1, ATF3, ATF4, ATP1A2, ATP2B1, ATP9A,
AVPI1, BAG3, BEX1, BNIP3, BNIP3L, BSG, CA9, CAMK2N1, CBS, CCL20, CCNG2, CD55, CD9, CD99, CDKN1A, CEBPG, CFD, CHAC1, CHIC2, CHRDL1, CITED2, CKB, CKM, CLDN4, CNPY3,
COL4A5, COL9A3, CST3, CTH, CXADR, CXCL8, DDIT3, DDIT4, DLK1, DNAJA3, DNAJB2, DNAJB9, DPYSL4, DSP, DUSP5, EGFR, EIF1AY, EIF2S2, EIF4EBP1, ENO1, ENO2, EPCAM, ERO1A, FADS1, FADS3,
FAM13A, FEZ1, FHL1, FOXF1, FOXG1, FTH1, FXYD3, FXYD6, FZD5, GBE1, GDF15, GFPT1, GLA, GLRX, GNS, GPC4, GPI, GPRC5A, GPRC5C, GSDME, GSTM3, GTPBP2, HACD1, HERPUD1, HILPDA,
HK2, HMOX1, HSPA13, HSPA5, HSPA6, HSPA8, IER5, IFRD1, IGFBP2, IGFBP3, IGFBP5, INSIG2, ISG20, ITGB4, ITM2C, ITPR3, JCHAIN, JUN, KCNN4, KDM3A, KDM5D, KLF5, KRT17, KRT18, KRT19,
KRT20, LAMB3, LARP6, LDOC1, LGR5, LIMCH1, LOX, LRP4, MAGEA1, MAGEA3, MAP1LC3B, MLLT11, MTHFD2, MUC5B, MXI1, MXRA7, NDRG1, NEBL, NEU1, NFIL3, NPTX1, NPY1R, NQO1, NUCB2, NUPR1,
NXN, OAZ1, OLFM4, OSER1, OXSR1, P4HA1, P4HA2, P4HB, PALLD, PCK2, PDE2A, PDE8B, PDK1, PFKFB3, PFKP, PGAM1, PGD, PGM1, PHGDH, PIEZO1, PIR, PLD3, PLOD2, PLPP2, PLPP3,
PMAIP1, PMP22, PNRC1, PPARG, PPP1R15A, PPP1R3C, PROM1, PRSS21, PRUNE2, PSAP, PSAT1, PSPH, PTGS2, PTN, PYCR1, RAB20, RBP4, REG1A, RELB, RETREG1, RIOK3, RLF, RNMT, RPN2, S100P,
SCD, SDC4, SEL1L3, SHMT2, SIAH2, SLC14A1, SLC15A2, SLC16A1, SLC2A1, SLC2A3, SLC35A3, SLC38A1, SLC3A2, SLC6A8, SLC7A11, SLCO4A1, SORBS2, SORT1, SOX9, SPINK4, ST18, STC1, STC2, SYNM, SYT1,
TBX3, TFF1, TMEM45A, TMEM47, TMSB15A, TMT1A, TNIP1, TNNC1, TPBG, TRIB3, TRIM16, TSC22D3, TTN, UBB, VEGFA, VLDLR, WBP2, WFDC1, XBP1, ZNF589

Down-regulated or lower (249):
A2M, AASDHPPT, ABCC5, ABCE1, ACAT1, ACTA2, ADGRF5, ADGRG6, ADO, AEBP1, ALDH1A1, ALDH3A1, ALDH3B2, AOPEP, ARHGDIB, ASPM, ASPN, ATP5MC1, ATP5ME, AURKA, BAZ1A, BCL2, BGN, BIRC5, BPHL,
BUB1, C1QB, CBX3, CCN1, CCN2, CCNA2, CCNB1, CD14, CD59, CD93, CDC20, CDH2, CDKN3, CENPF, CETN3, CFI, CHL1, CIAPIN1, CIT, CKLF, CKS2, CLCA2, CLEC2B, CLNS1A, COL10A1,
COL18A1, COL3A1, CP, CXCL10, CXCL14, CXCL9, CYTL1, DAPK1, DIMT1, DKC1, DLD, DLGAP5, DNAAF2, DOCK4, DSC3, ECHDC3, EDNRB, EEF1E1, EFEMP1, EGR2, ELK3, EMCN, ENG, EREG, ERG,
ESR1, F13A1, FABP5, FAH, FASTKD3, FASTKD5, FGG, FRMD4B, FXYD2, FYB1, G3BP1, GALNT2, GAS1, GATM, GBP1, GIMAP4, GIMAP6, GPNMB, GPR171, GZMA, GZMB, HAVCR1, HBB, HCLS1, HERC2,
HLA-DPB1, HLA-DRB1, HMGB3, HMGN3, HMMR, HNRNPAB, HOPX, HOXA10, HOXA5, HOXC6, HOXD1, HPGD, IFI16, IFI27, IFI44, IFIT1, IFRD2, IGF1, IGFBP4, IKZF1, IRX5, ITGAE, KCNS3, KCTD12, KIF14,
KIF20A, KPNA2, LAMP3, LAMP5, LAP3, LEF1, LMO2, LPAR6, LSM5, LY6D, MARCKS, MPHOSPH9, MRFAP1L1, MRPL3, MRPS12, MRPS28, MTUS1, MXRA5, MYCN, NAA15, NAE1, NAV2, NDUFB6, NDUFC1, NEK2,
NNMT, NOL11, NOP16, NOTCH1, NOX4, NPAT, NPL, NPM3, NUP62, NUSAP1, OIP5, P2RX5, PA2G4, PARPBP, PBK, PCLAF, PF4, PFAS, PLAAT4, PLK1, PLXNC1, PODXL, POLE2, POLR2I, PON3,
POP5, POSTN, PPP2R3C, PRC1, PRKD3, PRRX1, PSMB8, PSMB9, PTGER4, PVALB, PWP1, QDPR, RANBP6, RCN2, RGL1, RGS5, RHCG, RPIA, RPL39L, RRM1, RXYLT1, S100A8, S100A9, SCO2, SERPINB3,
SERPINB4, SFRP4, SFTPA2, SFTPB, SFTPC, SHCBP1, SHLD2, SLC27A3, SLIRP, SNRPE, SNRPF, SNRPG, SORL1, SPINK5, SPON2, SPP1, SPRR1B, SRGN, ST3GAL5, ST6GAL1, STAT1, STOM, TACC3, TACSTD2, TAGLN,
TARP, TFAM, TFB2M, THAP12, THBD, THBS2, TIMM9, TM2D3, TMEM204, TMEM70, TNFSF10, TRIM14, TYRP1, UBE2S, UNG, VAMP5, VPS28, VRK1, WT1, XPO1, ZBTB20, ZNF329, ZNF544, ZNF586

Set: WAY-170523
